Organism: Mus musculus
Source: Enrichr library HDSigDB Mouse 2021
Set type: gene signatures collected for Huntington's disease research
Resource: https://www.hdinhd.org/

Genes (325):
Abca7, Acer3, Acsl5, Actn1, Adam15, Adamts2, Adgre1, Ahnak2, Ahsp, Aif1, Aldh3b1, Alox5ap, Ankrd13a, Anxa1, Anxa2, Anxa3, Anxa5, Ap2b1, Apod, Apoe, Arhgap23, Arhgap30, Arhgap45, Arhgdib, Arl11,
Arpc1b, Arpc5, Arrdc4, Asns, Atp6ap2, Atp6v1h, Atp8b1, Aup1, Axl, Bgn, Bin1, Birc5, Blvrb, Bmp1, Bola2, Btk, C1qa, C1qb, C1qc, C4b, Capg, Carhsp1, Casp1, Casp4, Cavin3,
Cbr3, Ccl3, Ccl4, Ccl7, Ccn4, Ccnb1, Cd14, Cd300ld4, Cd44, Cd52, Cd55, Cd68, Cd84, Cdca3, Cdca7, Cdr2, Cercam, Cfp, Ch25h, Chaf1b, Clec4d, Clu, Cmtm3, Cmtm7, Col16a1,
Col4a2, Col5a1, Col6a1, Copz1, Coro1a, Cotl1, Cox6a1, Cox8a, Cpxm1, Crct1, Cstb, Ctsb, Ctse, Ctsh, Ctsk, Ctsz, Cxcl16, Cxcl3, Cyba, Cybc1, Cygb, Dab2, Dtymk, Dynll1, Dynlrb2,
E2f2, Ecm1, Ednrb, Efemp2, Egr1, Eif4a1, Elovl1, Emp1, Emp3, Evi2a, Fam111a, Fbln2, Fcgr2b, Fen1, Flna, Folr2, Fos, Fstl1, Fxyd5, Gadd45g, Gclm, Gdf15, Gmfg, Gnb1, Gnptg,
Gpnmb, Gpx1, Gpx7, Grn, Gypa, H2ac12, H2ac4, H2az1, Hexb, Hfe, Hjurp, Hk3, Hmox1, Hnrnpl, Hvcn1, Icam1, Ier3, Ifi30, Ifit3, Ifitm2, Igf1, Igfbp7, Junb, Kcnab2, Kel,
Klf1, Lat2, Lcn2, Lgals3, Lgals3bp, Lgmn, Lhfpl2, Lig1, Litaf, Lmna, Lox, Loxl1, Lpar1, Lpxn, Lrp12, Lrrk1, Lxn, Ly86, Mad2l1, Man2b1, Medag, Meox1, Mfap2, Mfap4, Mfap5,
Mllt11, Mmp12, Mmp14, Mmp2, Mns1, Mob3a, Mpp1, Mrc1, Ms4a7, Msn, Mvp, Mxra8, Myl6, Myo1f, Ncf4, Nckap1l, Necap2, Nfe2, Nfkbiz, Nhp2, Nme1, Nme5, Nmral1, Nop58, Nrros,
Nupr1, Nusap1, Olfml1, Osmr, P2ry13, P2ry6, Pacrg, Pamr1, Panx1, Pcolce, Pdlim2, Pf4, Pfkp, Phlda3, Pld4, Plek, Plekho2, Pml, Pmm1, Pmp22, Pon3, Ppp2r5c, Prc1, Prelid1, Pros1,
Ptbp1, Ptgis, Ptpn6, Rab32, Rab7b, Rab8b, Rap1b, Reln, Rexo2, Rgs10, Rhoc, Rhog, Rps26, Rps6ka1, Rps6ka4, Rras, Rrm1, Rrm2, Rsad2, Rsph1, S100a11, S100a13, Samd14, Sash3, Sat1,
Scara3, Sec61b, Selenof, Selplg, Sema3f, Serp1, Sfrp2, Sh3bgrl, Sh3bgrl3, Sh3bp2, Shisa5, Sirpa, Skap2, Skil, Slc11a1, Slc25a37, Slc40a1, Slc48a1, Slc4a1, Slc6a9, Slc7a5, Snca, Snrpd1, Snx10, Socs2,
Socs3, Spag5, Sparc, Sphk1, Spic, Sprr1a, Srd5a3, Sri, Srm, Srpx2, Srxn1, Ssr4, Stab1, Stat3, Svep1, Tbxas1, Tcf21, Tgfbr1, Tgfbr2, Timp1, Tipin, Tlr2, Tmem100, Tmem43, Tmsb10,
Tmsb4x, Tnxb, Trem2, Trim10, Trim47, Tspan33, Tspo, Tuba1a, Tuba1b, Tubb2b, Tubb6, Txndc5, Tyms, Tyrobp, Uap1l1, Unc93b1, Vasn, Vat1, Vcam1, Vegfd, Vim, Vkorc1, Vsig4, Wdr1, Zyx

Gene set: Up-regulated Genes In The Heart Of Dox Treated FRDAkd Mice At 12 Wk GSE98790
Study: GSE98790
